# K562 PF-573228 10NM 24H

Organism: Homo sapiens
Source: Enrichr library Sciplex Drug Perturbation Signatures 2025
Set type: genes differentially expressed after treatment with a drug or compound
Resource: https://jaspar.elixir.no/

Up-regulated or higher (500):
ATG10 TNFAIP8 BABAM2 GPBP1L1 SORCS1 SERPINA2 NARS2 PUM1 OS9 RBM12B LDHA ELOVL5 NCAPG2 ZZZ3 EIF6 KANSL2 UBAP1 EIF2S3 NAMPT ETV6 STAMBP PHC3 NCBP3 BHLHE40 SEC31A
SKA2 UBE2H LNPEP ORC5 EIF2S2 CCNA2 TMEM63B CAP1 DENND4A KIAA0232 ADD1 LYPLA1 ITPA ARID4A MASTL MPZL1 STAT5B NT5DC3 TIMM9 PHIP ADAMTS6 UQCC1 AKR1A1 MTHFR PRPF38B
SFMBT2 ITFG1 ORC4 ACYP2 TTC33 DNAJC1 UQCRH OSBPL6 KHSRP SLC9B2 ACBD3 GIGYF2 VPS8 PROS1 STRN3 ITCH CUL3 GPC5 HDDC2 TMEM165 KIF1B SLC9D1 INO80D PTP4A2 FAM13A
TTL N4BP2 GPR107 KMT2E PPP1R12B BRWD3 ANKRD11 GXYLT1 HNRNPA2B1 POLE2 UIMC1 AHI1 RHOT1 MICALL1 PRKCB LMLN NPEPPS HNRNPC ANAPC16 ODR4 LRP8 OGFOD3 MICU1 PPIH CSNK2A2
RNF168 FUT8 ESYT2 PRKAR2A UBR2 NMRAL1 CHORDC1 GEMIN8 DENND5A MYO16 CNNM2 ENPP3 CPEB3 LRPPRC ORC3 EVI5 SPIDR PKN2 PCDH9 AAK1 HLA-E MYO18B DCP2 USP15 CCDC47
RPLP1 EAPP CDC25C ATP5MC3 GLCCI1 ARHGAP11B SELENOI PA2G4 MPHOSPH9 FYCO1 PI4KA RPS11 ZNF106 ATP6V0A2 RBPJ ANAPC5 CCDC91 STXBP5 BDP1 RNF11 SLC39A11 ZMIZ1 NCAM2 ABI1 TET3
EPC1 HS2ST1 CPED1 SCYL2 THOC2 TBC1D5 TRIM33 PIK3C2A RAP1B SLC6A4 PKN1 ASAP1 RBBP5 GAK LRRC8B MNAT1 CHD6 EXOSC8 FMNL3 NUCB1 ELP4 HYOU1 AQR EEF2K NIPAL3
CSNK1G2 TAF15 ROCK1 ZNF280D RAB6A DOCK8 UBA2 FLNB CHMP4B SND1 ELF2 SLC25A13 MKLN1 RSPRY1 AHSA1 ARHGEF2 SLC33A1 UBR4 CREBBP RHOBTB3 LETMD1 DIAPH3 RB1CC1 WDFY3 EP400
INTS2 PTPRH TYW1B SPTBN1 YEATS2 ZMIZ2 FBXL4 NSD1 LONP2 TTLL10 LRIF1 DCTN4 CTSZ MCM9 VPS13C RIPOR3 EXOC6B ITGA5 PHF12 SCMH1 PHKB ATP6V0B USO1 ACTN4 COX5B
ARFGEF1 PRDM2 FCHSD2 ZNF346 SNX13 CMIP TMEM131L PDCD11 MCPH1 CLIC4 RERE FHIT RPL13A SLC25A21 DPEP2 TM9SF4 PIGG LOC112694756 FNDC3B MUSK CCNF PTPN11 ST7L GIPR TAPT1
ZC3HAV1 HPCAL1 SHPRH ITGB1 SMIM14 P4HB DGCR8 TNPO3 SUB1 ANKRD26 RAB31 SEPTIN6 ARHGEF12 FTL RICTOR CHKA CD46 HIRA ATG5 BMP2K SCN9A AKAP9 EPB41 SOS1 BRD4
TPR TMEM156 ASCC2 TSEN15 USP48 VMP1 CD2AP PHF21A MSI2 RFX7 ZNF451 OPHN1 MAN1A2 RFESD VTA1 ZNF3 XXYLT1 PTPRB CENPF SYNJ2 ZMYM4 ARHGAP24 SESN2 AP1S2 PPIB
TANGO2 RPAP2 CDK5RAP1 CCDC57 REPS1 ZNF644 GAPVD1 EZR KAT6A H4C8 FLNA LDLR PLCL1 PAIP1 ASXL2 PPP1R9B RPS6KA5 DESI2 FBXL17 MGRN1 PHYKPL CRADD MAP3K20 NKTR NIBAN1
VTI1A UTRN C1GALT1 CCDC14 PPP1R12A CUL1 HSP90AB1 PRELID2 KDM2A DCTN2 SLC11A2 MEF2A ANKIB1 TRAPPC10 FOXP1 IMMP2L WDR70 NUMB TBK1 NDUFS4 SET TULP4 RABGAP1 FCHO1 ATP13A3
HYCC2 RORA ECE1 FBXL13 DTD1 WAC GDI2 TXN2 PMEPA1 JRK ZMYND8 CNST MXI1 DDX10 PIK3R4 PRP4K GPATCH4 MAP4K3 NUDC MBNL1 TATDN3 GNPDA1 IQGAP2 SNX6 SNX9
UBE2G2 HSPA4 PLSCR1 RMDN1 NCOA3 SETD5 NCAPD2 CNOT2 MKI67 GLG1 HINT1 MINK1 SF3A3 E2F7 NRF1 KIF13A RBBP6 GNL3L WAPL ESYT1 SATB2 ZNF800 RBM14-RBM4 PPP4C ASPM
N4BP2L2 POMGNT1 PDS5A RNF2 CAPZA2 RSPH3 IREB2 RPL4 VPS13A USP9X SQSTM1 PRRC2B GPS1 CFAP36 ATP2B1 TNIK LIN54 ITM2C GALK2 MECP2 HNRNPU STK4 TBCA CAB39 CFLAR
DHX32 OGT TCF12 TENM1 NUP98 ARID1A AVL9 PRAME AHCTF1 DHX36 WDR45 CAPZB CIRSR PPHLN1 ESRRB VPS54 ETFA STK40 MAN1A1 RAB27A TBCD P2RX1 MAP2K5 EMC10 ARFIP1
BIRC5 NBAS RRBP1 KDM5B ANXA11 ZC3H7B CHD9 RRP1B ACVR1 PCED1B IARS1 FANCA VEZT HMBOX1 PKIB TRAPPC9 UBTF SEM1 HMBS CLASRP PCMT1 HCFC1 SREBF1 BTN2A1 BAIAP2L1
ARID4B HECTD4 FBXW7 CCDC138 SH2B3 PPP2R5C HSP90AA1 GORASP2 MMAB TLN1 AFG1L ITSN1 ITGA2B HNRNPH1 HBE1 SLC6A8 ANKS1A PSMA3 BCAT1 FBXO9 NR3C1 PLOD1 RABGGTB MAP3K2 MIER3

Down-regulated or lower (499):
UGGT2, PRMT3, ALMS1, HSP90B1, USP32, PARD3, LUC7L3, ZBTB35, POU2F1, JARID2, RBM10, POLR2A, SLC39A3, TENT2, DPP8, PLD3, POM121C, ADAMTS3, AGPAT3, GSE1, TAC4, GAB2, NPRL3, SMYD3, DTNBP1,
ZFPM2, CBL, TTC7B, DDX46, LSG1, SLC7A6, RCCD1, RPS18, VPS72, COG4, BTF3L4, HACD3, MAZ, RBFOX2, ZNF655, STIP1, TMOD1, DENND1B, LBR, WDR7, BTRC, ARF1, FOXK1, UBE2D3, METAP1,
TMOD3, TAOK1, GALNT11, FOXN2, EEA1, NCOA6, FARS2, TRIR, ELOF1, PELI1, RPS5, VDAC1, ARB2A, GLO1, PTK2, COLGALT1, RNF215, SLC25A25, CEP85L, KLHDC10, RTF1, UBP1, UBE3A, TXNRD1, TASOR2,
KTN1, SNRNP70, ACBD6, ANKRD28, SCAF8, GAPDH, GLUL, DLGAP3, R3HDM2, MRPS25, RNF138, CTDSPL2, RPL19, ZFR, PDIA6, CCDC12, SLC29A2, JMJD1C, MAVS, ANAPC11, AIG1, SKP1, BRIP1, POFUT1, UBL4A,
PTGES2, MRPL13, MIA3, SIL1, RC3H2, DSTYK, UBAC2, SAFB, MED15, NDUFAF6, MCFD2, SMG6, DNAAF5, CAMSAP1, INSIG1, LPIN2, ARID2, TBL1XR1, SMARCA4, WEE1, PLEC, HBZ, ADCY7, GFOD1, LAPTM5,
BCLAF1, CCAR1, RAB7A, RFX3, ZNF367, EEF1B2, IGF2BP2, NSD2, CRKL, PNISR, RALY, FDPS, PSMD14, YWHAG, AKAP8, ANKMY2, FOXK2, PRKRIP1, BZW2, SLC25A23, NSMCE2, MIB1, YDJC, SCAI, VWA8,
IPO9, PIP4K2A, NDUFAB1, WNT5B, LIN28B, CD81, H3-3B, PPP3CC, FBXO22, AGO2, SAMSN1, ABCC4, DNAJC2, SMIM44, PPP1CA, MED12, VCL, WDR33, UBE2J2, TEAD1, QKI, RIOK1, RHAG, SEC24B, MBOAT2,
ANP32B, HNRNPUL1, CCDC88C, AMBRA1, ACOD1, SMARCC1, ANKLE2, YARS1, VPS51, LYRM7, STAT5A, KRT18, DRC8, SUPT6H, SH3BP5, UBXN7, TGOLN2, ATP1B3, EIF2B3, CUL4A, FBXO46, NR6A1, IER2, TAOK3, COMMD10,
ARFGEF2, RC3H1, BAZ1B, NUP214, KMT2A, PPM1F, STMP1, DYNC1LI2, VAC14, PDLIM5, ZNF562, NISCH, CCM2, PRKCA, AGPS, ELOVL6, PDE8A, ZC3H13, EGLN1, KRT8, SLC35D4, SETD2, REV3L, YTHDC1, PPM1H,
SLC25A37, HSPA5, CALU, MED13L, CDK12, KRT19, EMSY, FSCN1, RAP1A, CNTNAP2, PPP6R2, VARS1, KIF20B, P4HA1, ACOT7, LIMS1, RUVBL2, CBX5, PAICS, VPS45, HSPG2, PSPC1, EVL, SUZ12, RPL30,
LSM14A, NALF1, RFWD3, DEAF1, ARID1B, XRCC2, IPO7, BACH2, PKM, THRAP3, PICALM, OSBPL8, ALDH1A2, BRAF, KIAA0319L, SOX6, ZNF566, RPL39, XRN1, VPS13D, COMMD1, RABGAP1L, NIPBL, DDX56, SEC63,
NUFIP2, MAP3K5, FGD6, PTDSS1, PAFAH1B2, TJP2, SMAD2, INTS6, CDK8, CANX, DNAJC5, YTHDF3, EIF3I, TRNAU1AP, KIF18B, MTPN, RSL1D1, GPCPD1, RBBP8, RPL22, GFPT1, TCP1, CLIP2, ABCA7, FAM120A,
CKAP5, BST2, AGO3, ANK1, RPS3, PIK3CB, SP3, BNIP3L, EPRS1, PTPN7, RBM26, LAMP2, ATP6V1F, OGA, MEIOB, CHD4, SLC2A3, DAZAP1, TBCK, TBL1X, EIF3K, CLASP2, WRN, OTUD7B, KLHL20,
OXNAD1, HPRT1, MTMR3, PIP5K1B, YIF1B, MAPK14, FILIP1L, MDN1, PRKDC, CLASP1, KPNA1, DSG2, HSPA9, SEMA4B, SAMD4A, ACAP2, USP8, RAB2A, HSPA8, TGFBR3, C2CD3, ZDHHC14, PBRM1, ZNF721, SSR1,
SDC3, BCR, RPS7, ASH2L, SLC2A13, HMGCS1, HMGA1, SECISBP2L, EPS15, MYO9B, TRAPPC8, BCAS3, RPL14, DNAH14, DCP1A, TFPI, IQGAP1, NCR3LG1, GNB1L, TFCP2, BMAL2, CTSC, NF1, APPBP2, TTC3,
KLHL22, GNGT1, ERBIN, EPC2, RHEB, TMEM161B, FBXO11, PPP6C, MICAL2, ECHDC1, SHARPIN, SEMA3A, ZFAND6, RAB10, PTPRA, TMBIM6, MYB, GEMIN5, CENPK, KPNA4, KIF2A, ST8SIA6, ISG20L2, CNOT10, GTF2I,
DGCR2, SLC17A5, NAV1, NFIA, DHCR24, SEPTIN9, CACUL1, SELENOF, BAZ2A, CTBP2, GTF2F2, CPSF1, RESF1, ANKRD27, TCF3, SNX1, PPM1E, NOL9, AGAP1, NME7, RILPL1, NLRP1, TMCC1, FBXO17, IGF2BP3,
DAG1, GPHRA, KHDRBS1, EIF4G3, SNRPD2, SSH2, CHST11, DTL, EPHB6, TRUB2, AMMECR1, NCOR1, PKP4, GDA, TRPC4AP, FANCI, UBE2E3, PPP1R8, DDI2, SCARB1, GATA1, HEATR1, WASF2, ZNF652, RPN2,
NMD3, ANKMY1, TFRC, TMSB10, EXOC6, RNGTT, MYO1D, PHF20, ASXL1, DLGAP5, GRB2, HNRNPR, PNPT1, SECISBP2, CCDC32, ZNF398, RPLP0, TRRAP, SLC30A7, MARCHF3, COA1, ZNF609, ODF2, ARMH3, CCDC88A,
FAM168B, YME1L1, ECPAS, WDR26, RPS27A, RBL1, MLXIP, SHLD2, INTS4, RCOR1, FAU, ATP2A2, MSH3, DYNC1LI1, CNOT6, DMWD, FAM171A1, SLC38A1, CFH, GSR, RPRD2, MRPS16, ACACA, LIMD1
